Gene set: CPC012 HA1E 6H-BRD-A15010982-10.0
Species: Homo sapiens
Database: Enrichr library LINCS L1000 Chem Pert
Set type: genes differentially expressed after treatment with a drug or compound
Resource: https://clue.io/

Up-regulated or higher (169):
ABCA5, ABCA6, ABHD2, ACSF2, ADCY2, ADCYAP1, ADH5, AGL, AGO2, AKR1A1, AKR1B1, ALDH7A1, ALG12, ALX3, AMDHD2, AMPH, ANP32A, AP2S1, APEH, APOE, APOO, AQP1, ARHGAP28, ARHGAP33, ARHGAP35,
ARHGEF3, ARID4B, ARID5B, ARL6IP1, ASAP3, ATF1, ATP11A, ATP1A1, ATP2B3, ATP2C1, ATP5F1D, ATXN10, ATXN2L, BCKDK, BCL10, BCLAF1, BCR, BICD2, C5, CA4, CACNG4, CACNG5, CARMIL1, CCDC106, CCDC144A,
CCDC15, CCL25, CCL5, CCR9, CD244, CD4, CD44, CDC27, CDH3, CENPS, CEP76, CFH, CLDN7, CLN8, CPD, CTF1, DCAF10, DCAF11, DHRS7, DLEC1, DNMT1, DPM2, EDEM3, EHMT1, EMC7,
EN1, EPHA3, EPS8, ERC2, ESR1, FAM149B1, FBXL12, FBXO9, FOXC2, FSCN1, GAPDH, GP5, GPR107, GPR22, GUF1, HCFC2, HDAC6, HEMK1, HFE, HLF, HNF4G, HNRNPAB, HNRNPH3, HOMER2, HSD17B11,
IFNGR1, IL13RA1, IL17RC, IPO9, ITGA2B, ITM2B, IVNS1ABP, KCNA2, KIF18B, KIF5C, LAMA2, LAP3, LOXL3, LSM14A, MARS1, MNAT1, MTCL1, NABP1, NOS3, NOTCH1, NQO2, OR2B2, PHKB, PLP1, PLS1,
PLSCR2, PLVAP, PLXDC1, PLXNA1, PLXNB1, PODXL, PPP1CA, PRELP, PRKAG2, PTK2B, PWP1, RAD50, RAP1GAP, RFPL2, RFX1, RIMS2, RNASEH2A, SERPINB3, SIKE1, SLC22A1, SLC29A1, SLC30A10, SLC38A6, SNAPC3, SOX11,
SPEN, SPN, SPPL2B, SRC, SRPK3, SSTR3, STK38, SYK, TAF1A, TBC1D1, TRAPPC3, UBE2C, UBQLN2, UTP14A, XBP1, ZNF10, ZNF768, ZNF821, ZNF83

Down-regulated or lower (40):
- GYG2 (glycogenin 2)
- EPS15 (epidermal growth factor receptor pathway substrate 15)
- RPN1 (ribophorin I)
- CYP1A1 (cytochrome P450 family 1 subfamily A member 1)
- RALGDS (ral guanine nucleotide dissociation stimulator)
- GPRASP3 (G protein-coupled receptor associated sorting protein family member 3)
- DYNLT3 (dynein light chain Tctex-type 3)
- ZNF787 (zinc finger protein 787)
- BABAM2 (BRISC and BRCA1 A complex member 2)
- ATP9A (ATPase phospholipid transporting 9A)
- DAXX (death domain associated protein)
- GAPDH (glyceraldehyde-3-phosphate dehydrogenase)
- FLJ11292
- DDX3X (DEAD-box helicase 3 X-linked)
- COPB2 (coat protein complex I subunit beta 2)
- CRYZ (crystallin zeta)
- CABP1 (calcium binding protein 1)
- FH (fumarate hydratase)
- FGA (fibrinogen alpha chain)
- CDK10 (cyclin dependent kinase 10)
- ZNHIT2 (zinc finger HIT-type containing 2)
- ZNF79 (zinc finger protein 79)
- DHX29 (DExH-box helicase 29)
- ZNHIT6 (zinc finger HIT-type containing 6)
- ZNF783 (zinc finger protein 783)
- LYRM1 (LYR motif containing 1)
- ATF7IP (activating transcription factor 7 interacting protein)
- HMGCS1 (3-hydroxy-3-methylglutaryl-CoA synthase 1)
- CEBPB (CCAAT enhancer binding protein beta)
- ECEL1 (endothelin converting enzyme like 1)
- IPO13 (importin 13)
- DLK2 (delta like non-canonical Notch ligand 2)
- ADD3 (adducin 3)
- DAG1 (dystroglycan 1)
- ZNHIT3 (zinc finger HIT-type containing 3)
- AMOT (angiomotin)
- AHCYL2 (adenosylhomocysteinase like 2)
- LHFPL6 (LHFPL tetraspan subfamily member 6)
- BAX (BCL2 associated X, apoptosis regulator)
- COX5A (cytochrome c oxidase subunit 5A)
